LJP006 HEPG2 24H-AZD-7762-0.37
Homo sapiens, Enrichr library LINCS L1000 Chem Pert

Set type: genes differentially expressed after treatment with a drug or compound
Resource: https://clue.io/

Up-regulated or higher (68):
- ADM (adrenomedullin)
- ATF3 (activating transcription factor 3)
- ATP1B1 (ATPase Na+/K+ transporting subunit beta 1)
- BASP1 (brain abundant membrane attached signal protein 1)
- BHLHE41 (basic helix-loop-helix family member e41)
- BTG3 (BTG anti-proliferation factor 3)
- CAP1 (cyclase associated actin cytoskeleton regulatory protein 1)
- CAST (calpastatin)
- CDC42EP3 (CDC42 effector protein 3)
- CDKN1A (cyclin dependent kinase inhibitor 1A)
- CEACAM1 (CEA cell adhesion molecule 1)
- COL4A5 (collagen type IV alpha 5 chain)
- COL4A6 (collagen type IV alpha 6 chain)
- CRABP2 (cellular retinoic acid binding protein 2)
- CST3 (cystatin C)
- CTSZ (cathepsin Z)
- CXCL8 (C-X-C motif chemokine ligand 8)
- DDB2 (damage specific DNA binding protein 2)
- DNAJC12 (DnaJ heat shock protein family (Hsp40) member C12)
- DNAJC6 (DnaJ heat shock protein family (Hsp40) member C6)
- DUSP1 (dual specificity phosphatase 1)
- EGR1 (early growth response 1)
- ELL2 (elongation factor for RNA polymerase II 2)
- FOSB (FosB proto-oncogene, AP-1 transcription factor subunit)
- GADD45A (growth arrest and DNA damage inducible alpha)
- GADD45B (growth arrest and DNA damage inducible beta)
- GPX1 (glutathione peroxidase 1)
- GRIA2 (glutamate ionotropic receptor AMPA type subunit 2)
- H2AC6 (H2A clustered histone 6)
- HDGFL3 (HDGF like 3)
- HTATIP2 (HIV-1 Tat interactive protein 2)
- ID2 (inhibitor of DNA binding 2)
- INPP1 (inositol polyphosphate-1-phosphatase)
- INSM1 (INSM transcriptional repressor 1)
- JUNB (JunB proto-oncogene, AP-1 transcription factor subunit)
- KRT17 (keratin 17)
- KRT18 (keratin 18)
- KRT6A (keratin 6A)
- LEPROT (leptin receptor overlapping transcript)
- LRP10 (LDL receptor related protein 10)
- MAP7 (microtubule associated protein 7)
- MEIS1 (Meis homeobox 1)
- MIR22HG (MIR22 host gene)
- MYO6 (myosin VI)
- NPR3 (natriuretic peptide receptor 3)
- PAWR (pro-apoptotic WT1 regulator)
- PLCB4 (phospholipase C beta 4)
- PMEPA1 (prostate transmembrane protein, androgen induced 1)
- RCN1 (reticulocalbin 1)
- RGS16 (regulator of G protein signaling 16)
- S100A8 (S100 calcium binding protein A8)
- S100A9 (S100 calcium binding protein A9)
- SCGB2A2 (secretoglobin family 2A member 2)
- SERINC1 (serine incorporator 1)
- SERPINE1 (serpin family E member 1)
- SESN1 (sestrin 1)
- SFN (stratifin)
- SLC26A2 (solute carrier family 26 member 2)
- TGFB1 (transforming growth factor beta 1)
- THBS1 (thrombospondin 1)
- TMEM45A (transmembrane protein 45A)
- TMEM59 (transmembrane protein 59)
- TNFRSF12A (TNF receptor superfamily member 12A)
- TNFSF10 (TNF superfamily member 10)
- TOX3 (TOX high mobility group box family member 3)
- TP53I3 (tumor protein p53 inducible protein 3)
- TWF2 (twinfilin actin binding protein 2)
- YPEL5 (yippee like 5)

Down-regulated or lower (69):
AGT, AKAP12, EDNRB, AQP1, IL1R1, MAD2L1, PTGER4, IGKV1-5, IL13RA2, MCM6, DMD, ARHGEF6, LRRC17, IGKC, MGP, RFC3, MAN1A1, DTL, PITPNC1, CFH, ADIRF, MCM3, LSM6, RFC2, NEFM,
SFTPA2, SFTPB, SERINC5, IL1R2, CCNA2, CDCA4, CDK1, IFI27, JCHAIN, IL33, EZH2, COL14A1, POU2AF1, PUDP, IMPA2, DBF4, PTGDS, SNX7, CXCL12, USP1, DCN, MSH6, SKP2, CDC25A, LPCAT1,
ENPP2, C4BPA, GATM, BRCA1, GPER1, CENPU, PCP4, TMEM97, AUTS2, SELENBP1, PTN, RRM2, AKR1C3, LSM5, MAOB, CFI, DMBT1, FRY, SMYD3
